Organism: Homo sapiens
Source: Enrichr library LINCS L1000 Chem Pert
Set type: genes differentially expressed after treatment with a drug or compound
Resource: https://clue.io/

Up-regulated or higher (82):
- ADK (adenosine kinase)
- AEN (apoptosis enhancing nuclease)
- AFF1 (ALF transcription elongation factor 1)
- ALDH1L1 (aldehyde dehydrogenase 1 family member L1)
- AMPD2 (adenosine monophosphate deaminase 2)
- ANKRD12 (ankyrin repeat domain 12)
- AOX1 (aldehyde oxidase 1)
- APOOL (apolipoprotein O like)
- ARFIP2 (ARF interacting protein 2)
- ARHGAP25 (Rho GTPase activating protein 25)
- ARHGEF6 (Rac/Cdc42 guanine nucleotide exchange factor 6)
- ARID1A (AT-rich interaction domain 1A)
- ATP2B4 (ATPase plasma membrane Ca2+ transporting 4)
- ATP6V0E2 (ATPase H+ transporting V0 subunit e2)
- BCAP29 (B cell receptor associated protein 29)
- C6orf62 (chromosome 6 open reading frame 62)
- CACNB1 (calcium voltage-gated channel auxiliary subunit beta 1)
- CALU (calumenin)
- CASKIN2 (CASK interacting protein 2)
- CASP1 (caspase 1)
- CCDC33 (coiled-coil domain containing 33)
- CCNF (cyclin F)
- CD4 (CD4 molecule)
- CD55 (CD55 molecule (Cromer blood group))
- CDH6 (cadherin 6)
- CDKN1C (cyclin dependent kinase inhibitor 1C)
- CEP104 (centrosomal protein 104)
- CHMP4A (charged multivesicular body protein 4A)
- COG2 (component of oligomeric golgi complex 2)
- CTBP2 (C-terminal binding protein 2)
- CXCR5 (C-X-C motif chemokine receptor 5)
- DCLK1 (doublecortin like kinase 1)
- DCP1A (decapping mRNA 1A)
- DGCR6L (DiGeorge syndrome critical region gene 6 like)
- DHRS2 (dehydrogenase/reductase 2)
- DOCK6 (dedicator of cytokinesis 6)
- DOCK9 (dedicator of cytokinesis 9)
- DPT (dermatopontin)
- DYNLL1 (dynein light chain LC8-type 1)
- ELF5 (E74 like ETS transcription factor 5)
- ERG28 (ergosterol biosynthesis 28 homolog)
- FMO2 (flavin containing dimethylaniline monoxygenase 2)
- FNDC4 (fibronectin type III domain containing 4)
- G6PC2 (glucose-6-phosphatase catalytic subunit 2)
- GJB5 (gap junction protein beta 5)
- GPI (glucose-6-phosphate isomerase)
- GPX3 (glutathione peroxidase 3)
- GZMK (granzyme K)
- HACL2 (2-hydroxyacyl-CoA lyase 2)
- HAUS5 (HAUS augmin like complex subunit 5)
- HFE (homeostatic iron regulator)
- HHLA1 (HHLA1 neighbor of OC90)
- HLA-B (major histocompatibility complex, class I, B)
- HLA-DMB (major histocompatibility complex, class II, DM beta)
- HMGA2 (high mobility group AT-hook 2)
- ITGA2 (integrin subunit alpha 2)
- KCNF1 (potassium voltage-gated channel modifier subfamily F member 1)
- KCNJ9 (potassium inwardly rectifying channel subfamily J member 9)
- KRT10 (keratin 10)
- KRT5 (keratin 5)
- LARP1 (La ribonucleoprotein 1, translational regulator)
- LGI1 (leucine rich glioma inactivated 1)
- LINC00115 (long independently transcribed non-coding RNA 115)
- NOX4 (NADPH oxidase 4)
- NPM1 (nucleophosmin 1)
- NRBP1 (nuclear receptor binding protein 1)
- NRSN2 (neurensin 2)
- NRTN (neurturin)
- NTS (neurotensin)
- OR10J1 (olfactory receptor family 10 subfamily J member 1)
- PAIP1 (poly(A) binding protein interacting protein 1)
- PRKAR1A (protein kinase cAMP-dependent type I regulatory subunit alpha)
- RAP2A (RAP2A, member of RAS oncogene family)
- RFNG (RFNG O-fucosylpeptide 3-beta-N-acetylglucosaminyltransferase)
- ST6GAL1 (ST6 beta-galactoside alpha-2,6-sialyltransferase 1)
- TBC1D16 (TBC1 domain family member 16)
- TCP10L3 (t-complex 10 like 3 (pseudogene))
- TMEM267 (transmembrane protein 267)
- USP6NL (USP6 N-terminal like)
- ZBTB35 (zinc finger and BTB domain containing 35)
- ZFP36 (ZFP36 zinc finger CCCH-type)
- ZZEF1 (zinc finger ZZ-type and EF-hand domain containing 1)

Down-regulated or lower (59):
ABCA5, ADD3, ADM, APOC4, ARHGAP33, ARL3, ARPP19, ASGR2, CA4, CD47, CDC40, CDK1, CEP83, CTSD, CYLD, DKFZP434A062, ECPAS, FADS3, FGFR2, FGFR3, FNDC3A, FYN, GPLD1, GRB10, GRIA3,
GRK3, GYG2, HBB, HDAC6, HMOX2, IL16, KIAA0319L, MICALL1, MISP, MMP2, MPC1, NIPSNAP1, NOP14-AS1, NPRL3, NUS1P3, PGAP4, PIK3C2B, PRAF2, PYGL, RECK, RELB, SGCB, SMC4, ST8SIA2, TARBP1,
TBPL1, TMCO1, TMEM243, TRMO, TRPM3, TUBB6, UBE2L6, WASHC3, XPNPEP1

Gene list: CPC007 A375 6H-amiloride hydrochloride dihydrate-10.0
